# Mopeia/Lassa reassortant 29 (ML29)_human_peripheral blood mononuclear cells (PBMC)_GDS5058_microbe:131

Organism: Homo sapiens
Source: Enrichr library Microbe Perturbations from GEO
Set type: genes differentially expressed after infection
Resource: http://www.ncbi.nlm.nih.gov/geo/

Up-regulated or higher (281):
ABHD10, ACAD11, ADAMDEC1, ADAP2, AHCY, AHRR, AK1, ALCAM, ALKBH6, AMFR, ANKRD20A9P, ANKRD22, APEH, APOL2, ARAP3, ARHGAP19, ARMCX5, ARPC4, ASH2L, ASL, ATP23, BBS10, BBS2, BLOC1S3, BTN3A1,
C15orf40, C2orf42, C2orf76, CAPN3, CBX7, CCDC91, CCL22, CCL24, CDK19, CEBPD, CENPBD1P, CENPK, CENPS, CETN3, CHKB-CPT1B, CIMAP1B, CLEC5A, COA3, COG7, COLGALT2, COMMD8, COPS7A, CPNE2, CRYBG3, CSGALNACT1,
CXCL11, CXCL6, CYB561A3, DAPK1-IT1, DDX10, DHRS9, DKFZP586I1420, DLEU2, DNASE1L3, DNER, DNPEP, DROSHA, DSPP, DTD2, EBNA1BP2, ELMO1, ELMOD2, EPSTI1, ERCC4, ERMN, ERMP1, FABP5, FAHD1, FAM114A2, FAM156B,
FAM193B, FAM217B, FANCL, FGL2, FLVCR2, FOS, FOXRED1, FPR3, FTX, FUCA1, GAPT, GPR160, GSDMD, GSPT2, GTF2H2B, GTF2IRD2, HDHD2, HK3, HOMER2, HS3ST1, HTATSF1P2, HTRA1, IDO1, IFI6, IFT88,
IL18BP, IL1R2, IL24, INTS3, IRF2, JAK2, KCTD12, KIAA0319L, KNSTRN, LACC1, LAMP3, LAP3, LDLRAD3, LENG8, LINC01094, LOC100131993, LOC100272216, LOC100506076, LOC100506718, LOC100507237, LOC100507773, LOC100509635, LOC100510692, LOC283070, LOC643733,
LPAR6, LRRK2, LSM6, LXN, MBLAC2, MCCC1, MED25, MERTK, MGC12488, MGST1, MIA2, MICAL1, MITF, MLKL, MRPL28, MRPL58, MTX2, MVB12A, MVP, MYB, MYO10, MYOF, NAGPA, NDUFAF2, NFXL1,
NMI, NPL, NSMCE4A, NUDT1, NUP37, OLIG1, PAGR1, PAN3-AS1, PARP10, PAXIP1, PAXIP1-DT, PCK2, PCTP, PCYOX1L, PDIA4, PDK4, PIBF1, PID1, PKIA, PKIB, PLA2G4A, PLA2G7, PLGLB2, PLXDC2, PNMA1,
POLD4, POLDIP2, POP5, PPCS, PPM1M, PRDM15, PRIM1, PRKCA, PRKDC, PROCR, PRPSAP2, PSD3, PSENEN, PSMB10, PSMB9, RAB7B, RACGAP1, RAI14, RASA4, RAVER1, RCBTB2, RCN1, RGL1, RHNO1, RMI1,
RNASE1, RNASEL, RNF123, RNF135, RPS6KA1, RSAD1, RTN1, RUMY4, RWDD3, SAP30, SCG5, SDC2, SEC14L1P1, SEMA4B, SETP4, SLAMF8, SLC25A39, SLC30A1, SLC35A1, SLC37A2, SLC38A6, SLC39A8, SLC66A3, SLC75A1, SLF2,
SNHG9, SPEN-AS1, SPINK1, SRD5A1, SRSF6, STAT1, STK3, SWI5, SZT2, TACO1, TAGLN, TBCE, TCIRG1, TEP1, TGFBI, THBS1, TIGD2, TMEM120A, TMEM170B, TMEM51, TMEM52B, TMEM87B, TNFSF13B, TNS3, TP53INP1,
TRIM68, TSEN15, TWNK, TYMP, UBE2E2, UMAD1, UNKL, USP21, UVSSA, VCAN, VMO1, VPS45, VRK2, WASH3P, WASH7P, WASHC3, WDR54, WDR89, WIPI1, XIST, XRCC4, YIPF1, ZKSCAN4, ZNF354C, ZNF516,
ZNF585B, ZNF700, ZNF75A, ZNF766, ZNF844, ZNF875

Down-regulated or lower (319):
ABCA1, ABCB1, ABCG1, ACOD1, ACSL3, ADAM19, ADCY9, ADGRE5, ADM, AGAP3, AKAP12, AKR1C2, AKR1C3, AMPD3, ARL4A, ARL5B, ATP2B1-AS1, AXIN2, B3GNT2, B3GNT5, B4GALT1, B4GALT5, BABAM2-AS1, BATF3, BCAR3,
BCL2A1, BHLHE40, BLVRB, C11orf96, C1QA, CA13, CCL20, CCL3, CCL4, CCND2, CCRL2, CD300LB, CD300LF, CD302, CD55, CD69, CD72, CDC42EP3, CDCP1, CDK17, CEP170, CEP170P1, CERT1, CHST15, CISH,
CLEC4A, CNNM4, CRTAM, CSGALNACT2, CTSLP8, CUZD1, DAB2, DCUN1D3, DDX3Y, DENND3, DENND4A, DGAT2, DHRS3, DLL1, DNAJC18, EDAR, EDN1, EGF, EGR1, EGR3, EHD4, EMP1, ENTPD7, EPAS1, EPS8,
ERRFI1, ESCO1, ETS2, EZR, F3, FAM169A, FAM53C, FASN, FBP1, FBXL16, FCER1A, FEM1C, FGR, FLNB, FNIP2, FOSB, FPR2, G0S2, GAB2, GADD45A, GCH1, GCOM1, GEM, GIT1, GNG2,
GPR132, GPR18, GPR35, GPR84, GPX3, H1-10, H2AC25, HBEGF, HCAR3, HEG1, HIPK1, HIRA, HLA-DRB3, HMOX1, HSPA2, HSPB1, ICAM1, IFIT1, IFIT2, IGFBP3, IGHG4, IGSF6, IL1A, IL1B, IL1RAP,
IL1RN, IL21R, IL2RA, IL31RA, IL6, INHBA, INPP5A, IRAK2, ITGA2, ITGA2B, ITGAM, ITPRIP, IVNS1ABP, JADE3, JUN, KBTBD11, KBTBD8, KDM7A-DT, KIR2DL3, KIR2DL5A, KLHL21, KLRC4, KMO, KSR1, LAMB3,
LCP2, LGALSL, LGR6, LIMK2, LOC100127972, LOC100128868, LOC100288781, LOC100507397, LOC100507525, LOC100510678, LOC286052, LOC731424, LY6G6F, LY86, MAFF, MALAT1, MAMLD1, MARCKS, MARCO, MATK, MCEMP1, MCOLN1, MLF1, MNDA, MPL,
MS4A6A, MSRA, MTHFD1L, MTPN, MTUS1, MYADM, MYO1E, NABP1, NBPF20, NCKAP1, NCS1, NDRG1, NEIL1, NFAT5, NFKBIZ, NKX3-1, NLRP3, NME7, NR1D2, NR4A1, NR4A2, NRIP1, NRIP3, NUP58, OAT,
OPN3, OR2A9P, OSM, OTUB2, P2RX5, PALM2AKAP2, PCED1B-AS1, PDE4B, PER2, PERP, PHACTR1, PHLDA2, PIK3CB, PIK3CG, PIK3R1, PLAU, PLBD1, PLCXD1, PLEK, PLEKHA2, PLEKHB2, PLK2, PLPP3, PMAIP1, PNPLA6,
PNPLA8, POFUT4, PPCDC, PPP1R10, PPP1R14A, PRELID3B, PRF1, PRKXP1, PRR7, PRSS23, PTGES, PTGS2, PTX3, RAB20, RAB27B, RBP7, RFLNB, RHOH, RIPK2, RIT1, RNF125, RPS4Y1, S1PR3, SCARF1, SEC24A,
SERINC2, SERPINB9, SESN2, SH2B3, SIGLEC5, SIK1, SIRPB1, SLA, SLC26A2, SLC2A14, SLC2A3, SLC38A1, SLC44A1, SLC6A6, SLC7A5, SLCO4A1, SMAD3, SMARCD3, SMOX, SNAI1, SNAPC1, SNN, SOCS2, SOWAHC, SPAG9,
SPECC1L, SPIB, SPIN4, STARD4, STARD8, STRBP, STX8, SUV39H2, SVIL, SYN1, SYNJ2, TAGAP, TBC1D7, TFPI2, TGFA, THBD, TKT, TMEM158, TMEM65, TNF, TNFRSF10B, TNFRSF4, TNFRSF9, TNFSF15, TOX2,
TRAF1, TRBV25-1, TRBV7-8, TREM1, TRIB3, TRIP10, TTYH2, TUFT1, TXNIP, UBTD2, VDR, VEGFA, XBP1, XCL2, YRDC, ZBED10P, ZNF416, ZNF674-AS1, ZNF697

Study: GDS5058
